Gene list: methylbenzethonium chloride-2190
Species: Homo sapiens
Database: Harmonizome dataset CMAP Signatures of Differentially Expressed Genes for Small Molecules
Set type: small molecule perturbation
Association: gene-small molecule associations by differential expression of gene following small molecule perturbation
Measurement: gene expression by microarray

Increased expression (100):
RB1 LCMT2 CFAP45 RANBP3 BIN1 CCSER2 IL3RA SPTLC2 PAPPA2 DLX2 TMEM254 MDFI WRAP53 COL4A2 NOP16 MUM1 APOE NUDT7 ATP13A2 ZNF747 NEK2 TAAR5 MINAR1 FMO5 CCNG2
INPP4A FLJ11292 SLC25A23 LMF2 UBE2I BIRC3 CDS2 IQSEC1 GLE1 DOP1B CYP2A6 SPART CYLD PLD1 CDC25C MARCKS KCNQ1 PPP2R2B PTGIS HSD17B8 CPEB3 COL10A1 MTHFR POU6F1 SPTB
ERBB2 APC CFAP74 FLOT1 F11R FAM120C SBNO2 PTPN13 UPF3A STARD13 TSKS AP1G2 DCTN2 H1-3 CSTF2T CHPF COLQ TAFAZZIN CCN3 RHEB FAM76A JAK2 CELSR3 RAPGEFL1 ZKSCAN8
MAU2 SELPLG PDE4DIP SDHB HOXA1 GTF2A1 CSNK1G1 TMEM140 CUL7 STK11 ZNF609 TFAP2C FGF23 SIT1 ALDH3A1 NPY6RP MT1G NECTIN2 RUFY3 HDAC11 SMAD3 ADAM28 ZNF428 N4BP2L1 RANBP17

Decreased expression (99):
DDIT4, S1PR4, GTF2IRD1, CD34, SPR, CHMP6, PTGS2, IL22, ZNF395, PLCB3, RNPEPL1, EFNA3, CCDC85C, RPAP1, GRPR, POLR2F, DDN, ADM, ELP6, OR1D2, TEDC2, PLTP, HILPDA, NUPR1, PFKFB3,
DUSP8, RGS13, TGFBR3, CFP, CD69, TIMM22, RGS16, AFDN-DT, ANKRD2, FRMD1, TIMP2, DGKG, CCDC71, TSC22D4, RAB3A, MRNIP, CXCL8, GPR27, KCNS1, CD300C, BHLHE41, CDKL3, HCAR3, ATF3, PADI2,
SLC2A5, ERN2, VN1R1, CYP17A1, CD320, NPFFR1, SEMA3G, ACP3, CHAC1, DOK3, WNT10B, NIPAL2, TRAF2, H1-6, BIK, CHST10, VPS50, ADORA3, EEF2KMT, GJA1, NDRG1, PIGH, LIMS2, OLR1, WASF3,
ENO2, CD1D, KRT8P12, ALS2CL, CLCN2, MMP9, CIDEC, ZSCAN5A, PER3, NBEA, ACADS, PLOD2, CYP27B1, PPFIA4, PECR, RAB3IL1, PLCD1, PDZD7, TAGLN, CEP170B, BATF3, PHC1, TMEM158, USB1
